CPC006 HA1E 6H-pifithrin- ?-10.0
Homo sapiens, Enrichr library LINCS L1000 Chem Pert

Set type: genes differentially expressed after treatment with a drug or compound
Resource: https://clue.io/

Up-regulated or higher (106):
- RBM15B (RNA binding motif protein 15B)
- DICER1 (dicer 1, ribonuclease III)
- CDH3 (cadherin 3)
- EML3 (EMAP like 3)
- CEP76 (centrosomal protein 76)
- BSPRY (B-box and SPRY domain containing)
- RNF34 (ring finger protein 34)
- CYP2W1 (cytochrome P450 family 2 subfamily W member 1)
- CPD (carboxypeptidase D)
- JPT2 (Jupiter microtubule associated homolog 2)
- ERG (ETS transcription factor ERG)
- ATP6V1E1 (ATPase H+ transporting V1 subunit E1)
- C11ORF48
- ESR1 (estrogen receptor 1)
- TMEM258 (transmembrane protein 258)
- SLC27A3 (solute carrier family 27 member 3)
- ITGB3 (integrin subunit beta 3)
- REEP5 (receptor accessory protein 5)
- POLD4 (DNA polymerase delta 4, accessory subunit)
- CENPC (centromere protein C)
- TADA3 (transcriptional adaptor 3)
- DTNB (dystrobrevin beta)
- GRID2 (glutamate ionotropic receptor delta type subunit 2)
- MBNL1 (muscleblind like splicing regulator 1)
- PAX4 (paired box 4)
- FAM149B1 (family with sequence similarity 149 member B1)
- SYNGR3 (synaptogyrin 3)
- IGHM (immunoglobulin heavy constant mu)
- CRY2 (cryptochrome circadian regulator 2)
- DDT (D-dopachrome tautomerase)
- DSG2 (desmoglein 2)
- TAF4 (TATA-box binding protein associated factor 4)
- DVL1 (dishevelled segment polarity protein 1)
- ABCA5 (ATP binding cassette subfamily A member 5)
- ARHGEF3 (Rho guanine nucleotide exchange factor 3)
- FN1 (fibronectin 1)
- UBQLN2 (ubiquilin 2)
- TRIM13 (tripartite motif containing 13)
- ABCA1 (ATP binding cassette subfamily A member 1)
- PKLR (pyruvate kinase L/R)
- PTK2B (protein tyrosine kinase 2 beta)
- CCR9 (C-C motif chemokine receptor 9)
- HDAC6 (histone deacetylase 6)
- CTF1 (cardiotrophin 1)
- RFC2 (replication factor C subunit 2)
- AASS (aminoadipate-semialdehyde synthase)
- PHGDH (phosphoglycerate dehydrogenase)
- KIF5C (kinesin family member 5C)
- AMT (aminomethyltransferase)
- CA4 (carbonic anhydrase 4)
- MELK (maternal embryonic leucine zipper kinase)
- UBE2C (ubiquitin conjugating enzyme E2 C)
- FLJ42627 (uncharacterized LOC645644)
- AKAP8L (A-kinase anchoring protein 8 like)
- DPM2 (dolichyl-phosphate mannosyltransferase subunit 2, regulatory)
- RETREG2 (reticulophagy regulator family member 2)
- CEP104 (centrosomal protein 104)
- NCAPD2 (non-SMC condensin I complex subunit D2)
- ALDH3A1 (aldehyde dehydrogenase 3 family member A1)
- CCL25 (C-C motif chemokine ligand 25)
- TFPI (tissue factor pathway inhibitor)
- CNTN1 (contactin 1)
- BBX (BBX high mobility group box domain containing)
- ASRGL1 (asparaginase and isoaspartyl peptidase 1)
- ABCA4 (ATP binding cassette subfamily A member 4)
- CDHR1 (cadherin related family member 1)
- ALG12 (ALG12 alpha-1,6-mannosyltransferase)
- AKAP9 (A-kinase anchoring protein 9)
- CASP1 (caspase 1)
- CFH (complement factor H)
- AURKA (aurora kinase A)
- FOXRED2 (FAD dependent oxidoreductase domain containing 2)
- ADH5 (alcohol dehydrogenase 5 (class III), chi polypeptide)
- HNF4G (hepatocyte nuclear factor 4 gamma)
- SMNDC1 (survival motor neuron domain containing 1)
- ZNF586 (zinc finger protein 586)
- PRDM16 (PR/SET domain 16)
- TM4SF1 (transmembrane 4 L six family member 1)
- FBXL12 (F-box and leucine rich repeat protein 12)
- LAP3 (leucine aminopeptidase 3)
- ABCA6 (ATP binding cassette subfamily A member 6)
- TBC1D1 (TBC1 domain family member 1)
- EPOR (erythropoietin receptor)
- VWA7 (von Willebrand factor A domain containing 7)
- ERLIN1 (ER lipid raft associated 1)
- MNAT1 (MNAT1 component of CDK activating kinase)
- INVS (inversin)
- DMAC2 (distal membrane arm assembly component 2)
- ADCY2 (adenylate cyclase 2)
- ARF6 (ARF GTPase 6)
- HSP90B1 (heat shock protein 90 beta family member 1)
- ALDOB (aldolase, fructose-bisphosphate B)
- GPR22 (G protein-coupled receptor 22)
- PTMA (prothymosin alpha)
- KDM4C (lysine demethylase 4C)
- HEMK1 (HemK methyltransferase 1, mitochondrial release factors N(5)-glutamine)
- HCRT (hypocretin neuropeptide precursor)
- DTL (denticleless E3 ubiquitin protein ligase adapter)
- C5 (complement C5)
- IL16 (interleukin 16)
- AP2S1 (adaptor related protein complex 2 subunit sigma 1)
- SMC1A (structural maintenance of chromosomes 1A)
- NREP (neuronal regeneration related protein)
- NUSAP1 (nucleolar and spindle associated protein 1)
- FNBP1 (formin binding protein 1)
- HSPH1 (heat shock protein family H (Hsp110) member 1)

Down-regulated or lower (45):
- ABCC6 (ATP binding cassette subfamily C member 6)
- ABCC8 (ATP binding cassette subfamily C member 8)
- ADRB2 (adrenoceptor beta 2)
- AICDA (activation induced cytidine deaminase)
- APIP (APAF1 interacting protein)
- BEND5 (BEN domain containing 5)
- BHMT2 (betaine--homocysteine S-methyltransferase 2)
- CDC20 (cell division cycle 20)
- CDH6 (cadherin 6)
- CFLAR (CASP8 and FADD like apoptosis regulator)
- CHIC2 (cysteine rich hydrophobic domain 2)
- CLDN18 (claudin 18)
- CNOT4 (CCR4-NOT transcription complex subunit 4)
- COPB2 (coat protein complex I subunit beta 2)
- CSNK2A1 (casein kinase 2 alpha 1)
- CSPG4 (chondroitin sulfate proteoglycan 4)
- CTAG2 (cancer/testis antigen 2)
- DDX3X (DEAD-box helicase 3 X-linked)
- DNAH3 (dynein axonemal heavy chain 3)
- DNAH6 (dynein axonemal heavy chain 6)
- EGFR (epidermal growth factor receptor)
- ELK1 (ETS transcription factor ELK1)
- EPCAM (epithelial cell adhesion molecule)
- FFAR2 (free fatty acid receptor 2)
- FXYD6 (FXYD domain containing ion transport regulator 6)
- GNAS (GNAS complex locus)
- GPAA1 (glycosylphosphatidylinositol anchor attachment 1)
- H2BC5 (H2B clustered histone 5)
- HBS1L (HBS1 like translational GTPase)
- ID4 (inhibitor of DNA binding 4)
- KCNJ16 (potassium inwardly rectifying channel subfamily J member 16)
- LSR (lipolysis stimulated lipoprotein receptor)
- MAPKAPK2 (MAPK activated protein kinase 2)
- NR1H2 (nuclear receptor subfamily 1 group H member 2)
- NUP133 (nucleoporin 133)
- NUS1P3 (NUS1 pseudogene 3)
- PLEKHH3 (pleckstrin homology, MyTH4 and FERM domain containing H3)
- RECK (reversion inducing cysteine rich protein with kazal motifs)
- RNPS1 (RNA binding protein with serine rich domain 1)
- RTN2 (reticulon 2)
- SPAG7 (sperm associated antigen 7)
- STAT5B (signal transducer and activator of transcription 5B)
- TP53BP1 (tumor protein p53 binding protein 1)
- ZNF821 (zinc finger protein 821)
- ZNF862 (zinc finger protein 862)
